# HP1BP3

Organism: Homo sapiens
Source: CM4AI KOLF21J CRISPRi Gene Perturbation Atlas, Harmonizome

Up-regulated genes (219):
ACTN1 CIITA RPA1 SLC35F2 PPP1R1A PTPRB PCP4L1 LOXL4 GAD1 ISLR CHTF8 ZIC4 LCN8 GABRA4 CCL26 CIBAR2 DLG2 SCG2 TRIM63 NRSN1 C20orf144 SH2D6 JAML C6orf118 ALDH3B2
PRPH2 CFP PRR29 ZNF799 C1orf141 TBX21 LENEP IGFL3 NDUFA9 SLC2A7 IL33 FTO NPM3 LMNTD1 C1GALT1 HES3 LRRC63 CHD8 PMEPA1 CELA3B GRIFIN SERPINB9 IQCB1 MAPK11 MSC
VBP1 PIH1D2 H1-8 OR3A1 CD37 BMP1 ALX3 RGS21 CIB4 KCNA1 C17orf113 SH3TC2 MAB21L3 MAB21L1 UPP2 C6orf163 CXCL1 SPP1 NPRL3 EXOC3L1 PIK3C2G TPPP2 TDO2 ZNF446 FAM25C
MYL6 SIM1 ODAD1 ACP3 POU2AF1 HCRTR1 DNAJB11 EGR3 ADIPOQ OR14A16 ACOT4 TMEM255A ARMCX6 TSPAN6 SRSF8 TDRD9 CDH26 NEU4 C14orf119 TXN2 SCIN AMN KLF2 SLC39A1 RAI2
ITGA11 KCNIP3 FPR3 ZNF174 GDF7 OCM KIAA1755 SMAD5 GRAP2 CRTAM GABRD ABCG5 CHIT1 PCDHGA12 CRX MMP21 WEE2 MRGPRX4 TRPC7 SAMD15 KRABD1 S100G UFSP1 MEIOSIN LEPROT
TMEM191B VASN HSPB2 IGIP C9orf43 DHDH ABCC11 ADAM18 RPL24 TPM2 CYP2F1 RIPPLY2 STRIP1 MGAM2 CRH ITGB6 ATP5IF1 HTR3C LURAP1 IQCJ RFX2 BAG2 OOSP3 ASNS COLEC10
DMRTC1B ACBD7 NRN1 ZNF480 PON1 PCDHA7 ADAMTSL5 ICA1 GDAP1L1 CBLN3 GNLY CSAG3 ZNF469 TLR5 DNASE1L3 SLC15A5 CDSN CSH2 GARIN1A RNF113B ROM1 EIF2B2 ANXA2 FGF21 SDK2
PEF1 PGAM4 GPR34 ZC3H11B PNPLA1 HR PRH2 MGAT4D ATOH8 POTEI SIRT1 CBLIF OR4D1 KANK4 OR1L8 POU3F2 OR14A2 VCX RPL21 AKAP14 PBOV1 EXOSC5 NDST2 PAX4 GSAP
CAPN9 SLC12A8 NLRP3 SGTA COL6A5 OXLD1 ZSWIM2 KLHL1 ADAM20 C22orf42 EIF2S3B C9orf152 SERPINA10 KLK4 ASCL2 OTOP3 STRC PRSS57 OCRL
